# Betaescin

Organism: Homo sapiens
Source: Enrichr library LINCS L1000 Chem Pert Consensus Sigs
Set type: genes differentially expressed after treatment with a drug or compound
Resource: https://maayanlab.cloud/sigcom-lincs/#/Download

Up-regulated or higher (246):
SHOX2, PLAT, OXTR, LDLR, KLF6, NPC1, SLC7A1, LAMP5, XBP1, PTN, SLC2A1, CYTH1, BRD4, RGCC, CD27, EEIG1, PAX8, WBP4, BMP2, CHI3L1, TACSTD2, SLC75A1, FABP7, PLAUR, CCN1,
CHI3L2, FOSL2, SNAPC1, RUBCNL, OGFOD1, PARP2, FCMR, CRISPLD2, GPM6B, PTX3, BID, ITPKC, IRF9, ME1, ID3, IL1B, RGS16, MAGEA3, SMOX, IL6, SLPI, WASF2, GLA, LIF, PTHLH,
CDKN1A, IGFBP4, JUND, HSPA13, INHBB, BASP1, CYP51A1, PTGS2, ANXA6, F3, PMAIP1, MFSD12, GTPBP8, GMFG, PI3, LIPG, NR4A2, KRT5, AREG, EIF3D, EDN1, GEM, MAFF, P2RX5, CBX4,
TMEM158, APOLD1, ARMCX3, FADS1, SNAI2, CCNB1IP1, KRT14, NEU1, SLC7A11, MREG, STC1, IFI27, CXCL2, RRP8, TIPARP, GNAS, SLC2A5, CCL20, CD300A, SPOCK2, VEGFA, CXCL8, BTG1, STC2, LSP1,
RGS1, HS3ST2, CHST15, PCK2, SLC39A14, CD55, KIF5B, ZNF274, PGGHG, HMG20B, GADD45B, HMGCS1, FRS2, HBEGF, UCP2, SOX9, CTH, ATF3, NFKBIA, RNF167, MYC, RET, DLK1, SLC38A1, HMOX1,
RETREG1, DUSP8, IL11, CBLB, IER3, HEY1, RFTN1, NRIP3, ISOC1, DDIT4, BHLHE41, CHIC2, ASCL1, SRGN, PPP1R15A, CXCL3, KRT6B, CXCL1, FASTKD5, G0S2, JAM2, NRG1, AKAP8L, CD74, ISG20,
GADD45A, IFI16, SH2B2, RELB, TNIP1, TXLNA, FASN, SLC5A6, FOSB, SWAP70, DUSP2, DRAM1, PTPRCAP, INHBA, PIM1, BCL3, USP6NL, SLC25A6, SEL1L3, PPIF, MSMO1, ARHGEF2, MRPS16, GSDME, MS4A1,
KRT17, HES1, GBP2, FOXO3, IMPDH2, SCD, OGFRL1, GRWD1, KCNJ16, CELSR2, SAT1, MTMR3, MAGED2, TUBB2B, BCL2A1, DIPK1A, GREB1, LTF, NOTCH3, CADM1, LAPTM5, GTF2IRD1, SLC22A4, IRF7, PFKFB3,
CITED1, ATF4, SPHK1, PDZD2, STX1A, ZC3H12A, LST1, SQSTM1, S100A8, ARC, S100A2, CX3CL1, TUFT1, BTG2, STK17A, LAMB3, HLA-B, JUN, RBM34, ACAT2, SLC7A5, HOMER1, SERPINB2, DYRK3, RGS10,
ZFP36, TNFAIP3, ACADVL, CERK, MSX1, KRT75, CCN2, GALNT6, TNFRSF12A, JUNB, COL9A2, RRP12, INSIG1, KLF2, ZNF430, KLF7, HPCAL1, NTRK2, SIK1, CHAC1, OXSR1

Down-regulated or lower (245):
ABHD10, ACAT1, ACVR1B, ADD3, ADH1C, ADIRF, AGR2, AGTR1, AKAP12, AKR1B10, AKR1C1, AKR1C2, AKR1C3, AKTIP, ALDH1A1, ALDH1A3, ALDH3A2, ANKS1A, ANP32A, ANPEP, ANXA1, ANXA4, APOA2, APOBEC3G, APOH,
ARPC1A, ASB9, ASRGL1, ATG3, ATP6V0E2, B4GAT1, C5, CA4, CALD1, CALU, CAPN2, CAPZA2, CAV2, CCL13, CCL19, CCL2, CCL8, CCNB1, CCNB2, CDC42, CDCA3, CEACAM1, CEACAM6, CEACAM7, CEP55,
CFH, CHN1, CITED2, CLC, CLCA4, CLDND1, COBLL1, COL1A1, COL1A2, COL6A1, COLEC12, CP, CPD, CRISP3, CRYM, CST3, CXCL10, CXCL11, CYFIP1, CYFIP2, CYP3A5, DCN, DHRS3, DLGAP5, DSP,
DSTN, ECI2, EIF5A, ELANE, ELP1, ENDOD1, ENPP2, EPB41L2, EPB41L4B, EPCAM, EPHA3, ESRP1, FABP1, FAM111A, FAM114A1, FAM3C, FAP, FBLN1, FCGR2A, FGA, FGB, FXYD3, FYB1, FZD6, GALNT12,
GALNT3, GAMT, GDE1, GINS1, GLUD1, GPI, GRB14, GSN, GSTA4, HBB, HELLS, HHEX, HOXB6, HOXB7, HOXC6, HPGD, HSD17B2, HSPA1A, IARS2, IDO1, IFRD2, IMPA2, IRS2, ITM2A, KAZN,
KIF11, KIF20A, KLK3, KRCC1, KRT20, LAMA4, LANCL1, LMNB1, LPAR6, MALL, MAOA, MAP2K1, MAP2K6, MGST3, MNDA, MPO, MPZL2, MS4A3, MSL1, MTUS1, MYH10, MYO5C, NBEA, NCK1, NDN,
NEK2, NFATC3, NFE2L3, NREP, NRGN, NSF, OLFML3, OSR2, PALMD, PCNA, PCOLCE, PCP4, PDGFD, PFN2, PGAM1, PLK1, PLN, PLPP1, POLG2, POLR2I, PON2, PON3, POP4, PPARG, PPP1R3C,
PPP3CA, PRKACB, PRKCZ, PRRX1, PSCA, PSMA2, PTGIS, PTPRM, QPCT, RAB2A, RCAN2, RECK, RHOBTB3, RHOT1, RNASE2, RNF130, RTL8C, S100A10, SELENOT, SERPINA7, SERPINB9, SERPINE2, SFRP1, SH3YL1, SLC27A2,
SLC35A1, SLC3A1, SLC4A4, SPATS2L, SPINT2, SRSF1, ST6GAL1, STEAP1, STK39, STUB1, STXBP1, SUCLG2, SVIL, SYCP2, SYT1, TBL1XR1, THSD7A, TIMP2, TMEM14A, TMEM47, TMPRSS2, TMX4, TNFRSF21, TNFSF10, TOP2A,
TOR1AIP1, TOX3, TPD52L1, TSPAN13, TSPAN8, TSPYL1, TXNDC9, TYMS, UBE2E3, UBQLN2, UCHL1, UGP2, UGT2B15, UGT2B17, UNG, VANGL1, WASHC5, XPO1, ZBTB18, ZDHHC11
